Data Hepatocellular Carcinoma Top1Mt GSE122489 1
Mus musculus, Enrichr library RNAseq Automatic GEO Signatures Mouse

Study: GSE122489
Set type: genes differentially expressed between conditions of a GEO RNA-seq study

Up-regulated or higher (248):
1700088E04Rik Abca3 Abca8b Abcb11 Abhd17c Adamts6 Agpat2 Amt Angptl3 Antxr2 Ap2a2 Apcs Aqp8 Arhgap29 Arhgef2 Arhgef3 Arl2bp Arrdc3 Arsg As3mt Asap2 Asns Atoh8 Atp6v0d2 Axdnd1
B3galt1 Bach2 BC004004 BC016579 BC021614 BC023105 Bltp1 Bnip1 Bok Btc Btd C1ql3 Cabcoco1 Cars1 Ccdc162 Ccl24 Ccm2l Ccnyl1 Cd163 Cd164 Cd86 Cdh5 Cdr2 Ceacam1 Celsr1
Cep162 Cep97 Cfap20 Cfap20dc Cimap1b Cisd3 Clint1 Clock Col26a1 Col5a3 Copg2 Coq8a Cyyr1 Dapk2 Ddit3 Ddit4 Ddx10 Defb1 Dennd2b Depp1 Desi2 Dhrs9 Dio1 Dnase2b Dnmt3b
Dpp9 Dtx4 Dusp8 Dynlt1a Dynlt1b Ebpl Enho Enpp3 Eps8l2 Ethe1 Extl1 Fam117b Fam124a Fgfr3 Fhip1a Fkbp3 Fndc4 Fpgs Fxn Gask1a Gdap2 Ggct Galt Gldc Gm10033
Gm10108 Gm10146 Gm11843 Gm15710 Gm3052 Gm37240 Gm5869 Gm7488 Gmeb2 Gpr19 Gramd1c H1f3 H2-Q2 H2ac21 Hao2 Hjv Hmces Iars1 Ifrd1 Insig2 Irf6 Kbtbd8 Leap2 Lgalsl Lpl
Lrfn3 Lrp2bp Lrp5 Mad2l2 Mal2 Gck Gckr Mcu Med24 Mettl2 Mgat4b Mical2 Mpzl1 Mrgpre Mrnip Mug3-ps Mug7-ps Mup9 Myo1e Ndrg1 Nedd4l Nek4 Nhsl1 Nipal1 Nodal
Nr2c2ap Nudt18 Nup210 Ocln Oser1 Pam16l Pcdh12 Pde4c Peg3 Plcl2 Plekha1 Ppcdc Ppp1r15a Prob1 Psmd11 Ptp4a3 Ptpn23 Pts Pvr Pygb Rabggtb Rad51b Rbpms Reep4 Rgs4
Rhbdd1 Rhou Rit1 Rnf125 Rnf144b RP23-41B18.5 Rpl3-ps1 Sack1d Sccpdh Sco2 Septin6 Shc2 Shfl Shroom1 Sigmar1 Slc10a1 Slc16a1 Slc16a2 Slc1a4 Slc25a18 Slc25a33 Slc30a10 Slc34a2 Nat2 Slc44a1
Slc45a3 Slc6a8 Smlr1 Snrnp35 Sorbs2 Spart Spon2 Srprb Ssbp3 St3gal4 Stra6l Stradb Sucnr1 Sult1c2 Syne1 Syt17 Tab2 Tcf24 Tenm4 Tjp2 Tjp3 Tmem144 Tmem150a Tmem200b Tmem254
Tmem265 Tmem65 Trim30d Trim80 Tuba8 Tymp U2af1l4 Ube2u Ubxn1 Unc119b Unc13b Vnn1 Xk Ypel2 Zfand5 Zfp1009 Zfp110 Zfp113 Zfp458 Zfp568 Zfp618 Zfp639 Zfp773

Down-regulated or lower (250):
Ttn, Trib1, Cdh4, Ngf, Cnn3, Elf4, Cfap100, Kcnk5, Clec1b, Igf2bp2, Pcdhga8, Pcdhga5, Insyn1, Gimd1, Pdgfd, Slc26a2, Rab31, Pim3, Calhm2, Tspoap1, Rpl3, Ino80b, Alpk1, Crip1, Itgb4,
Mthfd1l, Ano1, Ace, Gm38356, Sult2a2, Gorasp1, Frmd6, Cnih2, Mlph, Lrp2, Star, Pgpep1, Vps13a, Rtn1, Adamtsl5, Serpina6, Sema3c, Traf2, Scube3, Gm45234, Iglc1, Gm15459, Lmo7, Il33, Rprd1a,
Nherf1, Gm7332, Gm7367, Gm28539, Ca5a, Slpi, Kcnb2, Ncam1, Lrat, Fam110c, Pdzrn3, Sult2a8, S100a6, Acvr1b, Igkc, Marcksl1, Trim35, Gm7008, Gm10300, Pcdhga6, Acy1, Oat, Itgb8, Xkr6, Peds1,
Gpt, Them4, Rorc, Ddias, Glrx, Gas1, Esrra, 1810049J17Rik, Krt10, Gm14288, Zfp809, Tspan4, Cttnbp2, Cyp2a4, Pcsk4, Zpr1, Gnai1, Pcdhgb7, Fbf1, Dhrs1, Ang, Mup16, Me3, Krt20, Tent4a,
Stk35, Gm6741, Akr1c19, Sema5a, Klf3, Prr3, Nptn, Gm43552, Mep1a, Gm17971, Por, Draxin, St14, Mcc, Podn, Mafb, Iglv1, Rcan1, Saa3, Bicc1, Gm18537, Oaf, Itpr3, Klrg2, Acvr2b,
Gm10644, Lamc3, IL1F9, Krt19, Slc46a3, Ccdc57, Foxq1, Gpcpd1, Usp2, Mtcl1, Abhd15, Ccnd1, Syde2, Slc2a5, Tob1, Nfia, Dusp1, Ptpn13, Esr2, Bcam, Hif3a, Maco1, Igsf9, Acot3, Kcnk13,
Shb, Cyp2e1, Gemin2, Ildr2, Tmem237, Glis2, Cdon, Tle3, Hes6, Large2, Hydin, Syt1, Atp10a, Gucy2c, Ltb, Vnn3, Kif26b, Nebl, Dmac2, Parm1, Hbb-bs, Chrnb1, Synm, Pcdhgc3, Gstp2,
Ezr, Cd207, Sik1, H2-Aa, Slc25a37, Tagln2, Upp2, Ppm1l, Lingo4, Slc25a24, Opn3, Midn, Cebpb, Sh3bgrl3, Ccdc85b, Gda, Ankrd12, Gm17956, Rnase4, Ccdc88c, Gm6863, Gstt2, Phlda1, Serpinb1a, Tax1bp3,
Numbl, Ldlrad4, Mycbp, Rev1, Spout1, Mtrr, Coq10b, Cyp2d41-ps, Upk3b, Ppa1, Akr1c12, Ephb6, Spring1, Mmp17, Rrp9, Meis3, Rttn, Armh4, Ifi27, Gsta4, Cyp2a21-ps, Prodh, Fktn, Dusp7, Zc3h8,
Flrt2, Chi3l1, Tmem98, Myo7b, Rnf43, Mcm10, Ehf, Per2, Rhbdf1, Isyna1, Vldlr, Rnf39, H2-Eb1, Sumo1, Hspb8, Slc1a2, Dnhd1, Srd5a1, Rnf170-ps, Ciart, Scara3, Marveld1, Ssbp4, Fam219b, Hbb-bt
